Ivabradine (hydrochloride)_A549
Homo sapiens, Harmonizome dataset Tahoe Therapeutics Tahoe 100M Perturbation Atlas

Ivabradine (hydrochloride) perturbation in A549 cell line (Tahoe Therapeutics)

Set type: drug perturbation
Association: gene-drug perturbation associations by differential expression of gene following drug perturbation
Measurement: gene expression by RNA-seq

Increased expression (100):
MCL1, UACA, EFNA5, SIPA1L3, DSCAM, KIRREL3, SLC35F3, CMIP, KCNMA1, ACTG1, SAMD4A, NAV2, CRIM1, RPL4, NRIP1, SMAD3, EIF3A, PDLIM5, PRELID2, AKAP9, LTBP4, TBC1D22A, FLNA, C1D, USP47,
GPATCH2L, MICAL2, BTBD10, GBE1, TFPI, CAMTA1, MSN, POTEF, LRRFIP1, CDH4, HSP90AA1, RPL37A, HERC4, BCL2L1, SMURF2, LAMC2, RPL3, UBASH3B, ST3GAL1, NPC1, ATRX, TAS2R14, MYL6, AGAP1, THSD4,
PLEC, PITPNC1, MYH9, HIVEP2, TNS1, UBR4, LUZP1, CEP95, UCHL1, ARHGAP5, EIF4B, NPAS2, AXL, TRIO, SRGAP1, BACE2, TAF1, SMYD3, TGFBR1, LAMA5, SLC39A11, ZSWIM6, HSPA8, VPS13C, KIDINS220,
CDK19, DCBLD2, SFPQ, FLNB, ANKRD36, ZCCHC7, ZFP36L1, R3HDM2, NFKB2, COL7A1, SEC16A, IMMP2L, ACTN1, TUT7, TPM3, SOS2, RPS17, PMM2, HIPK2, SRRM2, DOCK5, VCL, ARHGEF28, GOSR2, URI1

Decreased expression (100):
- GAPDH (glyceraldehyde-3-phosphate dehydrogenase)
- SERPINE1 (serpin family E member 1)
- FTL (ferritin light chain)
- IGFBP3 (insulin like growth factor binding protein 3)
- USP3 (ubiquitin specific peptidase 3)
- ERO1A (endoplasmic reticulum oxidoreductase 1 alpha)
- PABPC1 (poly(A) binding protein cytoplasmic 1)
- NDRG1 (N-myc downstream regulated 1)
- PDE4D (phosphodiesterase 4D)
- RPS6 (ribosomal protein S6)
- SOD2 (superoxide dismutase 2)
- SPAG9 (sperm associated antigen 9)
- IGFBP4 (insulin like growth factor binding protein 4)
- KCTD9 (potassium channel tetramerization domain containing 9)
- UBC (ubiquitin C)
- HSP90B1 (heat shock protein 90 beta family member 1)
- FTH1 (ferritin heavy chain 1)
- RICTOR (RPTOR independent companion of MTOR complex 2)
- FNDC3B (fibronectin type III domain containing 3B)
- PTMA (prothymosin alpha)
- SPTBN1 (spectrin beta, non-erythrocytic 1)
- NAMPT (nicotinamide phosphoribosyltransferase)
- RPS19 (ribosomal protein S19)
- TOP2A (DNA topoisomerase II alpha)
- RBPJ (recombination signal binding protein for immunoglobulin kappa J region)
- CA12 (carbonic anhydrase 12)
- RPLP1 (ribosomal protein lateral stalk subunit P1)
- KYNU (kynureninase)
- TKT (transketolase)
- PFN1 (profilin 1)
- PTPRJ (protein tyrosine phosphatase receptor type J)
- PLOD2 (procollagen-lysine,2-oxoglutarate 5-dioxygenase 2)
- STC1 (stanniocalcin 1)
- MT2A (metallothionein 2A)
- NCOA7 (nuclear receptor coactivator 7)
- HELZ (helicase with zinc finger)
- PAPPA (pappalysin 1)
- RNF213 (ring finger protein 213)
- RPLP0 (ribosomal protein lateral stalk subunit P0)
- UBR5 (ubiquitin protein ligase E3 component n-recognin 5)
- PARD3 (par-3 family cell polarity regulator)
- CSGALNACT1 (chondroitin sulfate N-acetylgalactosaminyltransferase 1)
- VIM (vimentin)
- NFAT5 (nuclear factor of activated T cells 5)
- AKR1C2 (aldo-keto reductase family 1 member C2)
- LDHA (lactate dehydrogenase A)
- COXFA4L3 (cytochrome c oxidase associated subunit FA4L3)
- RPS5 (ribosomal protein S5)
- IER3 (immediate early response 3)
- TXNRD1 (thioredoxin reductase 1)
- FAM13A (family with sequence similarity 13 member A)
- NAP1L1 (nucleosome assembly protein 1 like 1)
- RPL12 (ribosomal protein L12)
- DENND4C (DENN domain containing 4C)
- KDM3A (lysine demethylase 3A)
- RPL19 (ribosomal protein L19)
- MT1X (metallothionein 1X)
- S100A10 (S100 calcium binding protein A10)
- PTGS2 (prostaglandin-endoperoxide synthase 2)
- ARL6IP1 (ARL6 interacting reticulophagy regulator 1)
- WAC (WW domain containing adaptor with coiled-coil)
- NPEPPS (aminopeptidase puromycin sensitive)
- VDAC1 (voltage dependent anion channel 1)
- ANXA2 (annexin A2)
- PTK2 (protein tyrosine kinase 2)
- RPS16 (ribosomal protein S16)
- WDR45B (WD repeat domain 45B)
- KCMF1 (potassium channel modulatory factor 1)
- NUP58 (nucleoporin 58)
- GOLGA4 (golgin A4)
- TNFRSF10D (TNF receptor superfamily member 10d)
- MYO1B (myosin IB)
- RPS23 (ribosomal protein S23)
- PARP14 (poly(ADP-ribose) polymerase family member 14)
- ELL2 (elongation factor for RNA polymerase II 2)
- POLR2A (RNA polymerase II subunit A)
- BTG1 (BTG anti-proliferation factor 1)
- MARCHF6 (membrane associated ring-CH-type finger 6)
- AP2B1 (adaptor related protein complex 2 subunit beta 1)
- RAI14 (retinoic acid induced 14)
- RAB1A (RAB1A, member RAS oncogene family)
- LOC112694756 (uncharaterized LOC112694756)
- RPS24 (ribosomal protein S24)
- HILPDA (hypoxia inducible lipid droplet associated)
- HSPA5 (heat shock protein family A (Hsp70) member 5)
- BHLHE40 (basic helix-loop-helix family member e40)
- VEZT (vezatin, adherens junctions transmembrane protein)
- ARL5B (ARF like GTPase 5B)
- MAP3K2 (mitogen-activated protein kinase kinase kinase 2)
- CD55 (CD55 molecule (Cromer blood group))
- FMNL2 (formin like 2)
- UBA6 (ubiquitin like modifier activating enzyme 6)
- PDE10A (phosphodiesterase 10A)
- HSPD1 (heat shock protein family D (Hsp60) member 1)
- ATP1B1 (ATPase Na+/K+ transporting subunit beta 1)
- RPS13 (ribosomal protein S13)
- TPT1 (tumor protein, translationally-controlled 1)
- IQGAP1 (IQ motif containing GTPase activating protein 1)
- H1-0 (H1.0 linker histone)
- CLINT1 (clathrin interactor 1)
